Organism: Mus musculus
Source: Enrichr library RNAseq Automatic GEO Signatures Mouse
Set type: genes differentially expressed between conditions of a GEO RNA-seq study

Up-regulated or higher (250):
Zfp970, Gm6969, Gm20730, Jhy, Gm14026, Gbp2-ps, Rpl35a-ps3, Gm7291, Gm8494, Bcl11b, Gm4875, Zfp966, Gm6123, 5730416F02Rik, AC132444.1, Npy, Tcf7, Gm6877, Gm6756, RP23-284K1.5, Gm6685, Fam168a, St6galnac2, Lilra6, Gm2a,
Postn, Ndufa12-ps, RP24-364D22.5, Gm8165, Gm5946, Eif3s6-ps4, Vsx1, Serpina3e-ps, RP24-78F23.1, Gm6899, Itln1, Kif1b, Zfp534, Bcat1, Igkv1-115, Cd207, Cttnbp2, Gm2539, Jakmip3, Serpina1c, Ear-ps5, Il11ra2, Gm13394, Rps24-ps3, H2ac1,
Alpk1, CCL21C, Gm13410, Gm5900, Atp9a, Gm6916, Serpina1b, Lepr, Igkv5-45, Gm5855, BC051019, Gm7871, Gm10243, Gm7984, Gm6510, Eno1b, Arg2, Gm8778, Gm8210, Rpl35a-ps4, Lat, Gm6828, Gm11224, Col6a4, Slc28a2b,
Gm4353, Cyp21a1, GM14548, St6galnac1, Gm7353, Cd3e, Gm13370, Gm7224, Igkv5-40-1, Gm12804, Zfp862-ps, Gm6645, Tlr6, Gm11977, Lyplal1, Gm20472, Gm3555, Gm15931, Igkv1-132, 9930111J21Rik2, Ear-ps2, Ankrd33b, Vipr1, Rgs4, Dst,
Ccnb1ip1, Gm15645, Eif3s6-ps2, Cd6, Gbp2b, Igkv12-47, Mrpl48-ps, Gm18551, Ccl19-ps4, Serpina3m, RP23-179K7.3, Tlr12, Dnajc16, H2af-ps2, Klra10, Gm15459, Ccl21f, Igkv1-131, Rnd3, Sv2c, Tpm3-rs7, Gm11942, Gm26587, Gm5828, Igkv6-14,
Zfp993, Gm7889, Gm8020, Gm13294, Gm7951, Serpina1d, GM9864, Serpina3a, Gm14403, Gm5909, Hcn1, Ms4a6d, Ighv1-81, Gm7658, Gm7862, Gm7901, Il11ra3, Gm3375, Bglap3, Rpl35a-ps2, Havcr1, Gm8615, Gm9625, Trim34b, Ldlrap1,
Arl6, Gm12099, Liat1, Cygb, Pcna-ps2, Gm5320, Adam23, Pla1a, Art2a, Ubb-ps, Pira2-ps2, Gm42933, Pira13, Rpl35a-ps6, Nlrp1a, Me3, Rflnb, Rapgef4, Ifi202b, Clec14a, C1rb, C1s2, Tchh, Gm7293, Gm8022,
Serpina1a, Gm16425, Igkv3-3, Gm15433, Tenm4, Zfp985, BC002163, Ugt1a8, Klra5, Trav3-3, Vmn2r96, Gm7993, Vcp-rs, Gm11222, Gm18445, Pianp, Lilra5, Gm13841, Gpi-ps, Cd55b, Fabp1, Gm17771, Tmem41b-ps, Dpp7, Gm19791,
Gm16439, Rpl3-ps1, Cnn1, Fblim1, Plekha8, Serpina3h, Hspe1-ps6, Gm8036, Cfi, Gm7463, GM13225, Zfp979, Pes1, Pla2g4d, Gm11735, Gm5611, Dmd, Rdh1, Klra17, Prob1, Ceacam2, Gm11868, Gvin-ps3, Bckdhb, Serpina3i,
Ear10, Gm10240, Zfp986, Sphkap, Hdac1-ps, Kpna2rt, Gm7945, Lrmda, Rps19-ps6, Cbr1b, Pira1, Gm10709, Atp10d, Ndufs6b, Gm8730, Wnt3, Igkv4-53, Sgip1, Gvin-ps6, Igkv3-1, Gvin5, Csprs, Rpl34-ps1, Gm5835, Gm4924

Down-regulated or lower (250):
Pex5l, Ifi209, Vill, AC182748.2, Prss50, Gcnt1, Trim34a, Rec8, Ear6, Cpxm1, Ly6a2, S100a8, Ndufs6, Prg3, Gabra3, Ccdc92b, Pcdh17, Gm10036, Clec12a, Ifi208, Pnp2, Gvin1, Cyb5r4, Homer2, Camp,
Mplkipl1, Nags, Abcb1b, Stx11, Rbm44, Slc7a2, Haus5, Igkv8-27, Oas1a, Eif3j1, Pdk1, Ifi213, Spint1, Pold1, Ltf, Vwc2, Nxpe4, Gtpbp2, Prcp, Apol8, S100a9, Pot1b, Fxyd6, Dnph1, Vnn3,
Susd1, Gm6548, Pdgfd, Hjurp, C3ar1, Unc5a, Mettl23, Sult6b1, CR974586.5, Alox15, Gm5526, Tkt, Trpv3, Gm10073, Alg8, Cdkn1c, Igkv17-121, Edn3, Rab6b, Them6, Psmb5, Hk2, Rpl29, Kpna2, Fgd6,
Uap1l1, Smim5, Qdpr, Smyd1, Myof, Fam171b, Tdp2, Hint2, Ear1, Lhfpl2, Gapdh, Ngp, Gm44790, Gm12671, Trim12a, Il12b, Prg2, Ceacam10, AU021092, Rnpep, Igkv4-72, Glb1, Rsph3b, Tpm3, Wfdc21,
Klhdc4, Ear2, Alox5, Ppp1r3e, Apol7c, Miip, Tuba4a, Ly6c2, Yipf4, Tspoap1, Itgb2l, Oasl1, Eno1, Map7, Igkv8-30, Klrc1, Tdg, Hacd4, Lgals3, Draxin, Cd200r4, Fbxo44, Zfp991, Pgap2, Gnpda1,
Snapc1, Ly6e, Clec7a, Fcer1a, Siglecf, Klhl28, Ctsk, Lum, Gm12901, Fam177a, Suclg2, Skint3, Dock3, Smg9, Gsr, Eif2ak2, Pdlim1, Pop4, Polr1b, Gm5913, Iigp1c, Adgrg1, Igkv6-17, Ly6d, Epx,
Slc6a19, Lynx1, Necap2, S100a11, Spp1, Cd5l, Kitl, Nup35, Rmnd1, Atp6v0d2, Stbd1, Ica1, Apobec3, Capg, Pcp4l1, Fat2, Gm8848, Spon2, Clgn, Fsd2, Cd209b, Ccl24, Srp54a, Akr1e1, Grm6,
Dlg2, Gpnmb, Tspo2, Igkv13-85, Hmgb1-ps8, Ifi206, Ago4, Uchl1, Ahcy, Igkv4-91, Cdk6, Trem2, Gm5472, Apol7e, Gm6161, Fmo5, Clstn3, Ceacam1, Lcn2, Cd300ld, Hcrtr2, Sh2b3, Gm10359, Ckb, Mvb12b,
Plac9, Pnp, Tmem229a, Ndufs5, Trim12c, Mri1, Col5a3, C1qtnf12, Lyrm7, Eps8l1, Dbi, Tmem254, Hopx, Sdhc, H2bc4, Gstm1, Fancc, Myo7a, Pctp, 9030619P08Rik, Klra2, Sfxn2, H2ac25, Metap1d, Col23a1,
Agtrap, S100a6, Gm8221, Rdm1, Igkv4-92, Arl5a, Rpl3, Gm4956, Gm14648, Mmp3, Sord, Desi1, Igkv5-39, Slc68a1, Hdac1, Il15, Pmm1, Vcp, Pcdh7, Snapc5, Rpl21, G0s2, Igkv9-120, Mcub, Apold1

Gene set: Myd88-Dependent Tlrs Systemic Sjögren GSE136402 1
Study: GSE136402
